Gene set: MAP2K6
Species: Homo sapiens
Database: Harmonizome dataset LINCS L1000 CMAP CRISPR Knockout Consensus Signatures
Description: mitogen-activated protein kinase kinase 6. This gene encodes a member of the dual specificity protein kinase family, which functions as a mitogen-activated protein (MAP) kinase kinase. MAP kinases, also known as extracellular signal-regulated kinases (ERKs), act as an integration point for multiple biochemical signals. This protein phosphorylates and activates p38 MAP kinase in response to inflammatory cytokines or environmental stress. As an essential component of p38 MAP kinase mediated signal transduction pathway, this gene is involved in many cellular processes such as stress induced cell cycle arrest, transcription activation and apoptosis. [provided by RefSeq, Jul 2008] (NCBI Entrez Gene Database, 5608)
Link: https://ncbi.nlm.nih.gov/gene/5608
Set type: gene perturbation
Association: gene-gene associations by differential expression of gene A following perturbation of gene B
Measurement: gene expression by L1000 assay

Increased expression (250):
HOPX, CXCL14, TGFBR3, VDAC1, SELENOP, FRZB, GNAS, MEF2C, MATN2, HEATR1, PLA2G2A, SPINK1, SPINK2, SUB1, ITM2A, TSPAN13, CCNB1, LMO3, SCRG1, C7, TSPAN7, TIMP3, HS2ST1, DHFR, CD99,
APLP2, MEN1, F2R, DES, MYH11, SRSF1, FHL1, IGFBP5, HOXC6, SLC2A5, NLGN4X, ZW10, IGF2BP3, KRT20, ACTC1, PTCH1, OLFM1, PPP2R2B, MFAP4, CRYBG1, MGP, PEG3, CDKN3, AKR1B10, CGRRF1,
F13A1, GPM6A, PBX1, FAM3C, FABP7, IL18, DIO2, TFF1, CPE, HOMER1, SLC25A24, GUSBP3, LGALS4, FABP4, PLAGL1, PRELID3B, CLDND1, PTPN13, CLCA1, SCNN1A, SPARC, MYBPC1, HSD17B2, PCSK1, IMPA2,
PDLIM3, JAM2, HELZ, RAD23A, SLN, LMNB2, SYNM, ELK3, ASF1B, SGPP1, CLIC5, GAS1, HS3ST1, KANK2, ATAD2, DPYSL3, COL14A1, COL4A6, TFPI, EFNA5, SRPX, NRN1, NDNF, CASP10, THOC7,
NOVA1, IGF1, HSPA13, CFD, TCF4, SFRP1, UNG, PGAM1, PRKDC, ITGA6, FABP1, RAB25, EIF4G1, MDFIC, CLTB, TPD52, ANKS1B, PCP4, SPARCL1, COLEC12, CDC7, PDGFD, CHGB, IL1RAP, CCND2,
TSPAN12, LAMB1, ADGRG6, NFIB, MYL2, SKIC8, ACTB, TNNC1, DPYD, SDHD, CKM, TRIP13, SLC38A1, LPCAT1, LSM5, ACTA1, THBS4, REEP1, OAS3, DMBT1, PTN, MYOT, NR2F2, STON1, DMD,
PSMD10, PPA2, ADGRG2, RUFY3, CCDC47, SASH1, SMTN, PRKD3, SPINK4, PTGER3, SLIT2, NCAPG2, COXFA4L2, CARHSP1, SPDL1, FCGBP, SYNE2, TMEM255A, ACKR1, SRC, MTMR11, ICMT, RADX, TCEAL2, ZNF177,
CD200, ATP10B, NUDT21, NR2F1, LARS1, TENT5A, CASP2, NPR3, UGT2B17, SORBS3, CNR1, HMMR, ADGRL3, ITPR1, GTF2H2B, LPP, MELK, FNBP1, CYP26B1, HNRNPA3, CHRDL1, PLSCR4, MYBL1, RLIG1, NR3C2,
GLTP, TAF9B, TMED2, MAGT1, CYRIA, ADORA2B, TCAF1, PTGIS, DEFA5, PITX1, TLE2, HNRNPH1, PPFIBP1, PARM1, HERC5, NCK1, MOXD1, PDE10A, DHRS2, CLIP1, AQP1, MACROH2A1, ADH1B, ADGRL2, SLC6A8,
SLC35A5, C1R, MAP3K5, ACAT1, RGS17, NKX2-2, SCNN1B, SLC16A1, DIRAS3, TPM4, HNRNPL, TRA2A, HILPDA, EPHB3, U2AF1, PAFAH1B1, NELL2, LYVE1, CANT1, EIF2S3, CEACAM5, WASF1, PLN, TRIM14, MMP16

Decreased expression (249):
LTF, HSPA1A, OXA1L, CFB, S100A8, S100A9, S100A12, SCGB2A1, CXCL8, HSPA6, LCN2, FIS1, G0S2, NEU1, RGCC, SH3BP4, EPHX1, CHAC1, ALDH2, CDKN1A, INHBA, HSPH1, FTH1, CSTA, MAGEA3,
AQP9, IL1R1, RASGRP1, ATF3, BASP1, TRIB2, SGK1, APOC1, MLPH, BIK, CXCL1, VGLL4, RIN2, FOSB, MSMB, RHOBTB1, AKR1C2, SERPINA1, ZIC1, COG2, WFDC2, TNFAIP3, MNDA, IER5, CYP4B1,
SHTN1, ZBTB18, AK1, ZMYM2, LY96, PPP1R15A, PDLIM4, FCN1, GLUL, UROD, NR4A2, BCL2A1, CYP1B1, TUBB2A, DNAJB1, YPEL5, SLC22A4, SORBS2, RHOB, MAP4K4, ACSL1, TBC1D8, ARL4A, MDK, SAT1,
GPI, TPPP3, P4HA2, LEF1, CRISP3, GADD45A, PRAME, IL1RN, BIRC3, C5AR1, TFRC, ELOVL5, CAPN3, RUNX3, GMPR, FOS, DDIT3, MYB, PPIF, KLHL24, RRAGD, SERPINB2, H2BC5, SLC7A7, HSPB1,
ACP5, MAD1L1, BAMBI, BID, AGTR1, ROBO1, ZNHIT1, PIR, APOBEC3A, SORT1, FOSL2, PRKAR2B, NAXD, TYMP, SAMM50, FXYD3, GJB1, ORM1, NTS, SCO2, GPR137B, NADSYN1, CHST15, CYB5R1, SERPINA3,
SAMSN1, PPM1H, TSPYL5, ARG1, SLC38A2, ARID4A, MICAL2, MAFB, NCF1C, FPR1, STC2, STEAP1, OSBPL9, GNG11, FXR1, TPST2, GPX1, BUD31, PSMB5, QDPR, AKAP9, HGD, MLF1, ODC1, EXT1,
ATP6V1E1, TIPARP, ASRGL1, CLEC7A, ARNT2, PON2, DCT, TNFRSF14, S100A11, MYLIP, MCM2, CST7, H2AC6, DNAAF1, AKR1C1, MARCHF6, TGFBI, CEMIP, TCIRG1, ALDH3A1, HHAT, CCL20, TFPI2, MVP, TRIM8,
TRIP6, GLRX, BIRC2, HSPA2, ZNF331, TIMP2, MYO1B, RGS1, PLA1A, UFD1, GPX4, HEY1, TRIM13, ZNF394, HP, DRC9, PGD, POR, NUP58, ANXA3, GAS6, FCGR3B, PLK2, XCL1, BAAT,
SLC4A4, PYCARD, MMP10, CHMP4A, CFAP45, ALDH3B1, DIPK1A, PIK3C3, JARID2, CES1, TBC1D4, H1-0, AAMDC, ASB13, ZNF423, AGT, TSPAN14, PPFIA1, PMEL, F5, ATG101, GREM1, GSR, CYBA, MEF2A,
FUCA1, GALC, TADA2A, SLC25A46, USP3, NRIP3, FOXJ1, YTHDF1, OGFRL1, LGMN, MGMT, TFIP11, LGR5, PPP1R7, PLAUR, SMYD2, KAZN, STYXL1, SLC25A14, PLAAT3, VAMP3, CPM, LRRC47, MSRB1
